BC-10-OR76_10uM
Homo sapiens, Harmonizome dataset NIBR DRUG-seq U2OS MoA Box Gene Expression Profiles

Dose=10uM, Methyl 3-(2-amino-5-nitro-3-phenylmethoxyphenyl)prop-2-ynoate (Novartis, 124096575)

Link: https://pubchem.ncbi.nlm.nih.gov/compound/124096575
Set type: drug perturbation
Association: gene-drug perturbation associations by differential expression of gene following drug perturbation
Measurement: gene expression by RNA-seq

Increased expression (123):
MT2A, HRNR, UPP1, TIMP1, FTL, MMP3, ESM1, CCL3, ATP6V0B, IL24, HMGA1, FTH1, TAGLN, RHOC, CSRP1, EIF4EBP1, FOXD1, SQSTM1, DCDC2C, TIMM13, SDC4, SSR3, CLU, AVPI1, ENAM,
CD63, PFDN2, OCIAD2, YIF1A, MAP2K3, KIFC3, SPOCD1, TRPM2, RANGAP1, MRPL12, EIF3C, GRAMD1B, TMBIM6, EIF1, SLC52A2, EFHD2, RPLP2, RPL23, GSTO1, SH3BGRL3, S100A6, SNU13, PHLDA2, ZNRD2, FAU,
RPL19, SMAGP, SPRR2D, ADRM1, SNX8, SYP, ARPC4-TTLL3, TMEM147, CLIC1, MYDGF, SPHK1, YKT6, RPL37, EXOSC4, SPNS1, FRMD4A, MFSD2B, RPS19BP1, TM4SF1, CSNK1E, SCG5, ZNF593, GSTP1, SRMS, TTC9B,
IRAK1, C11orf24, DUSP3, BLVRB, ID3, OSBP2, TRAF1, DUSP12, COTL1, RPL38, TM4SF19, PSMB3, SLC6A8, GLIPR1, PXDN, LPXN, TNFRSF12A, MYL9, PPIF, RPL26, YRDC, EIF3B, RPL4, C19orf53, NME1,
SEC61A1, EBNA1BP2, LINC02762, RNASE1, WDR74, EMG1, LAMA2, CD68, PSMB7, TXNL4A, CD274, ARFGAP1, LRRC59, AUP1, AREG, PSMD2, SH3GL1, SYNGR2, MAFF, LY6E, CD44, NCLN, CORO2B

Decreased expression (141):
TUBB, TMSB4X, CLPTM1L, TPM1, DHRS2, TUBB4B, MAGED1, BMP4, HSPB1, KRT75, SERPINH1, HSPA1A, TNNT2, PLCXD1, GSDMD, UBB, EDN2, COL1A1, KRT81, TK1, STMN1, MDK, GADD45B, CENPM, DDIT4,
TUBA1B, RRM2, CARHSP1, HAPLN1, LAMA5, TYMS, PHPT1, FXYD6-FXYD2, GSTM4, LOXL4, FOXS1, C1orf198, TUBA3C, PCLO, MFAP2, TUBA4A, TNNI3, SSC4D, PCLAF, MARCKSL1, PMEPA1, MCM7, GAS6, PAFAH1B3, TUBA1A,
LMCD1, MCM6, TMEM37, CXCL14, SGCB, BEX3, GPC1, ID1, IMPA2, SLC12A7, PLAC8, CYB5A, PDLIM1, HSD17B4, GPX1, CHD4, MMP24, CDCA3, WNT6, PTRHD1, KRT8, MXD3, TUBB2B, MYBL2, KREMEN2,
CREB3L1, TGM1, TMEM106C, CD70, JPT1, PPDPF, AP2M1, IGFBP5, GNAS, SIVA1, ZDHHC12, LOXL1, NAGLU, PRDX2, MCM5, NIPSNAP2, FADS2, SMIM29, SPTB, NPPC, HEXIM1, HMGB2, CXXC5, PRAME, KCNJ3,
ECI1, MCM3AP, FES, NAXE, SSH3, LSR, CAPNS1, SCX, NPPB, TUBG1, RTN4RL2, CBX5, EPHB3, COX8A, SOX4, L1CAM, SOCS1, TOP2A, MAGED2, RHOBTB3, SNRPA, SELENOW, HCFC1R1, RBP1, TSEN34,
MAGED4B, CDKN2C, ASS1, PCBD1, STRA6, FSTL1, WNT11, EEF1A2, SMAD6, C12orf57, ZNF467, FANCC, GINS2, THOC6, ARHGEF40, HRCT1
